CRCGN008_HEPG2_24H:O07
Homo sapiens, Harmonizome dataset Carcinogenome Chemical Perturbation Carcinogenicity Signatures

beta-carotene 20.2 um perturbation at 24 h in HEPG2 (Carcinogenome)

Set type: small molecule perturbation
Association: gene-small molecule perturbation associations by differential expression of gene following small molecule perturbation
Measurement: gene expression by L1000 assay

Increased expression (49):
NMU, CCNF, CARMIL1, E2F2, TAC4, HERC6, MLLT11, ADRB2, KCNK1, ABHD6, CCNH, HLA-DRA, GNAI1, SNAP25, GFOD1, CDPF1, GPER1, CYCS, PRR15L, CHN1, SSBP2, CDC45, TMEM50A, DCUN1D4, TXNRD1,
LPAR2, CHEK2, ADH5, IKBKE, RRAGA, JADE2, CCP110, METRN, GATA2, TNP1, PAQR3, SLC17A2, SLC25A14, ARHGAP11A, HLF, TBPL1, SQSTM1, TIPRL, SFTPB, SDHB, NPY, SYT13, NOC2L, ICAM5

Decreased expression (36):
PCNA, LDHD, NT5DC2, HERPUD1, ITGAE, CCNB1, ZNF586, TLCD3A, UGDH, PCCB, MAPK13, PGM1, ARHGAP1, RFC2, YKT6, GDPD5, ZW10, SUPV3L1, S100A4, CDC25B, DDX3Y, HSPA8, OXA1L, YTHDF1, EPS8L2,
TOPBP1, NRIP1, ST6GALNAC2, SEMA3B, COG4, RTL8C, RAB15, ERBB2, CEBPZ, PRPF31, ARAF
